Organism: Homo sapiens
Source: Enrichr library Disease Perturbations from GEO
Set type: genes differentially expressed in disease samples or models against controls
Resource: http://www.ncbi.nlm.nih.gov/geo/

Up-regulated or higher (250):
ADIRF, ALDH9A1, ALDOA, ANAPC16, ANKRD20A9P, ANKRD36B, ARHGAP32, ARPP21, BAG3, BEX1, BHLHE22, BLCAP, C1orf115, C1QA, C1QB, C1QC, C3, C4A, CAMK2D, CAMK2N1, CD74, CEBPB, CELF5, CHCHD2, CHI3L1,
CHN1, CLU, CNTN3, COPG2IT1, CPE, CPLX2, CSF1R, CX3CR1, CYFIP1, CYP46A1, DCAF6, DDN, DNAJB1, EEF1A1, EEF1A1P9, EEF1A2, EEF1G, EIF3CL, EIF3E, ENC1, EPDR1, ERC2, ETNPPL, FABP5, FABP7,
FAM107A, FAM220A, FAU, FBXL16, FOS, FTL, GABRB1, GFAP, GJA1, GLUD1, GOLGA8H, GPM6A, GPX1, GSTM3, H2AZ1, HBA1, HBB, HCLS1, HERC2P9, HLA-DPA1, HLA-DRA, HLA-DRB1, HLA-DRB5, HNRNPA1P10, HNRNPA3,
HPCAL1, HS3ST4, HSPB1, HSPH1, IDS, IFITM1, IFITM2, IFITM3, KCTD12, KIF1A, KIF5A, KIF5C, KLHL2, LAMP5, LAPTM5, LOC100288656, LOC100505584, LOC115110, LUZP6, LY6H, MALAT1, MAP2, MAP2K1, MAPK1, MEF2C,
MEG3, MIR124-1HG, MMD, MT-CO1, MT-CO2, MT-ND2, MT-ND3, MT-ND4, MT1E, MT1F, MT1G, MT1H, MT1HL1, MT1M, MT1X, MT2A, NACA, NACA4P, NAP1L3, NCDN, NECAB2, NELL2, NGRN, NME7, NPIPA1,
NPTN, NPTX1, NPTX2, NR2F1, NSG2, OAZ1, PABPC1, PABPC3, PAM, PARK7, PARM1, PDE2A, PEA15, PENK, PFDN5, PGBD5, PGM2L1, PKD1P1, PLK2, PLPPR4, PNMA1, PNMA8A, PPP3CA, PRNP, PSD3,
PTPRO, PTTG1IP, PVALB, RAB15, RAPGEF4, RGS2, RNF11, RPL13, RPL13A, RPL13AP6, RPL14, RPL15, RPL17, RPL18AP3, RPL19, RPL21, RPL22, RPL23, RPL24, RPL26, RPL27, RPL3, RPL31, RPL32, RPL34,
RPL35, RPL36, RPL36A, RPL37A, RPL38, RPL39, RPL4, RPL41, RPL5, RPL6, RPL7, RPL9, RPLP0, RPLP1, RPS11, RPS14P3, RPS16, RPS17, RPS18, RPS19, RPS2, RPS21, RPS23, RPS24, RPS27A,
RPS28, RPS29, RPS3, RPS3A, RPS4X, RPS6, RPS7, RTN1, RTN3, SERPINA3, SH3GL2, SHANK3, SLC12A5, SLC17A7, SNAP25, SOWAHA, SRGN, SRP14, STMN1, STOM, SYBU, SYN2, SYNPR, SYP, SYT1,
TAFA2, TAMM41, TENM2, TIMP1, TMEM130, TMSB10, TPT1, TSPYL1, TUBA1B, TUBA4A, TUBB, TUBB2A, TUBB3, TUBB4B, UCHL1, USP11, USP32P2, VIM, WDR47, YWHAE, YWHAG, YWHAH, YWHAZ, ZBTB18, ZNF665

Down-regulated or lower (350):
COX8A, CERS2, PMP22, PAPSS1, WIF1, SPCS2P4, HSP90AA1, TCEAL7, CNP, MAL, ZCCHC24, RNASE1, SERPINI1, PCDH9, SLC38A2, HEPACAM, CORO2B, NEFL, WBP2, LINC00520, ATP6V0E2, MXI1, TMEM165, EMC2, PPIA,
LMTK1, SPOCK3, PLAAT3, SLC1A2, CHGA, HLA-A, GLRX2, PLEKHH1, LRRC8D, LINC00844, KIFAP3, NEFM, SLC25A5, PRUNE2, ATP6V0D1, TMBIM6, CSDE1, ANLN, FA2H, CKB, UGT8, EFHD1, ENPP2, OAT, H3P6,
LRRC10B, FADS1, UBL3, ATF4, VBP1, ISCU, PRKCB, TMSB4X, CA2, ELMO1, GPX4, NDRG2, NDRG4, MPC1, CEND1, PLLP, CMTM5, NICOL1, TSC1, FTH1, SEPTIN4, SPCS1, ENO2, QKI, JAM3,
LPAR1, PKM, FMNL2, TBCB, TUBB4A, RASSF2, NDRG1, RGCC, TSPAN7, LANCL1, TF, PTMAP5, STK39, PMP2, UQCRQ, SLC35F1, SCN1B, BNIP3, LOC100129112, SNURF, C1orf198, SERINC1, CD9, RPH3A, MOBP,
ALDH1A1, PRXL2A, ATP5F1C, ZNF536, CAPNS1, DNER, NAP1L5, PREX1, SPRYD3, MBP, PIP4K2A, ATP1B2, ENO1, PRR18, GPX3, MTURN, ATP5ME, CDKN1C, RAPGEF5, CLIP3, DYSF, ARLN, DAD1, DENND5A, CLDN11,
CNDP1, ALDOC, GFOD1, LOC100288693, AMER2, C1orf122, PCDH17, NRGN, LOC100506725, KIF13B, PEBP1, PTGES3, PAIP2B, HIGD1A, ANXA6, CBR1, MAP7D1, FAM171A1, VXN, RHOU, PLPP2, ATP5F1B, LMO4, CCK, SCHIP1,
HSPA2, PJA2, ALCAM, FTH1P5, ATP1B1, MOG, ATP5MK, SCN4B, CARNS1, LARP6, CAPN3, COX5B, RAB3A, CFL2, LAMP1, UQCRC1, USP54, FGF1, ZDHHC9, RCAN2, SCD, AGT, PTGDS, TUBA1A, PHLDA3,
DBNDD2, ATP5MC3, GLDN, PTMA, NDUFB3, UQCRFS1, LAMP2, EIF1, SELENOP, APBB1, MID1IP1, MT-ATP6, CCNI, OLIG1, GPM6B, PLP1, S100B, SEC62, PXK, CSRP1, SORL1, LDHA, UQCRH, SEPTIN7, INPP1,
H3-3B, EPB41L3, FXYD6, BIN1, GRM3, TRIM2, TTYH1, SOX2-OT, PRDX5, AARS1, DYNC1LI2, SGK1, NEUROD6, GABARAP, COX6C, TMX2, TJP1, SNX10, SNHG6, DYNC1I2, SORT1, ATP1A2, TTYH2, HDHD2, GNAI1,
RGS4, GDF1, PFN2, GAP43, KCNS1, ACYP2, SOX8, SEC14L5, DYNLT3, MYO18A, NKX2-2, MARCKSL1, SECISBP2L, SLC24A2, CDK2AP1, MAP1B, OLIG2, CST3, EDIL3, SOX10, STMN2, ERMN, NCAN, SYT11, HTRA1,
ATP6V1F, TMEM230, HAPLN4, FAM107B, OPALIN, SLAIN1, SHTN1, AIF1L, GREM1, LIMCH1, CLIP2, ATXN7L3B, TMX4, CXXC5, RNASEK, TALDO1, LDHB, PPP1R14A, SCARB2, EVI2A, GOLGA7, PCDH8, GPRC5B, COX6A1, VAMP1,
TP53INP2, NEFH, BAALC, QDPR, KLK6, CNTN2, PGAM1, NDUFA1, PSD2, CPLX1, RNF13, TMEM144, LHPP, MDH1, CLDND1, CDKN1B, CERCAM, PRRT2, PTN, CBLN2, ATP6V1E1, FEZ1, DHCR24, FIS1, ATP5F1A,
PLEKHB1, SPP1, SLC44A1, RPS25, SLC25A3, PTP4A2, OMG, RGS5, NRN1, YWHAQ, ADIPOR2, PAQR6, GNG3, LAMTOR1, IQSEC1, CXCL14, SEMA4D, IGFBP7, PAQR8, LGALS1, GLTP, SLC31A2, SLC6A1, SOD1, SPOCK1,
GPR37, CAMLG, DPP6, COXFA4, ATP5MC1, OCIAD1, GLUL, SELENOW, HSPA8, CRYAB, ZNF365, DIRAS2, MIR1244-3, ACTG1, SST, APP, SUN2, ATP6V1B2, DAAM2, SLC48A1, TAC1, MAGED1, PPDPF, APLP1, MRPL51

Gene list: schizophrenia DOID-5419 human GSE21935 sample 855
Study: GSE21935
